# estriol_mouse_uterus_GSE23241_ligand:151

Organism: Mus musculus
Source: Enrichr library Ligand Perturbations from GEO
Set type: genes differentially expressed after treatment with a ligand
Resource: http://www.ncbi.nlm.nih.gov/geo/

Up-regulated or higher (315):
Pgcka1 Fmc1 Selenoh 3000002C10Rik Abhd4 Acaa2 Acta2 Actc1 Actg1 Actg2 Adgre1 Akr1a1 Akr1b8 Aldoa Anapc13 Angptl4 Anpep Anxa1 Anxa5 Ap1s1 Arpc1b Atp1a1 Atp5f1a Atp5f1b Atp5f1c
Atp5f1d Atp5f1e Atp5if1 Atp5mc1 Atp5mc2 Atp5mc3 Atp5mg Atp5pf Atp5po Aurka Aurkaip1 Birc5 Blnk Bspry Bst2 Grcc10 C1qtnf12 C2cd4a Calm2 Capg Cbr2 Ccdc80 Ccdc90b Ccnb2 Cct2
Cd24a Cd34 Cdc20 Cdc37 Cfb Chchd2 Churc1 Ckb Ckmt1 Cks2 Clca1 Cldn7 Clic1 Clta Clu Cndp2 Cnn1 Coa3 Col16a1 Col1a1 Col1a2 Col3a1 Col5a1 Col6a1 Col6a4
Cox4i1 Cox5a Cox5b Cox6a1 Cox6c Cox7b Cox8a Coxfa4 Crip1 Crip2 Cryz Cs Csrp1 Csrp2 Ctsb Ctsh Cyc1 Cyp2f2 Dbi Ddah2 Ddit4 Ddost Des Dnpep Dpysl3
Dstn Dynlt1b Ebp Eef1g Ehmt2 Eif3l Elob Emc10 Epcam Erp29 Fam171a2 Fam234a Fkbp10 Fkbp9 Flna Ftl1 Gabrp Gbp3 Gm13777 Gpx1 Grb7 Grn Gsto1 Gyg1 H2-Q2
H2-T10 H2ac1 H2ac20 H2aj H2ax H2az1 H2az2 H3f3a H2ac10 Hmgb2 Hmgn2 Hsp90ab1 Htra1 Idh3g Ifi27 Ifi27l2a Ifitm1 Ifitm3 Ighg3 Ighm Igkv14-111 Incenp Kctd12 Kif20a Kif22
Krt14 Krt15 Krt18 Krt19 Krt5 Krt8 Krtap4-6 Ldha Ldlr Lgals1 Lgals3bp Lmna Lsm4 Ltf Lum Marco Mdh2 Mfap4 Mfge8 Mki67 Mknk2 Mpnd Mrpl14 Mrpl28 Msrb1
Myh11 Myl9 Mylk Naa38 Ncapd2 Ndufa1 Ndufa13 Ndufa9 Ndufb2 Ndufb6 Ndufb7 Ndufb8 Ndufb9 Ndufc2 Ndufv1 Nenf Nme2 Npdc1 Ca2 Oaz1 Oxct1 P4hb Paox Pbxip1 Pck2
Pcolce Pcp4 Pdlim3 Pdzk1ip1 Perp Pgk1 Gpi1 Plac8 Plin3 Plk1 Plp2 Polr1c Pomp Postn Ppib Ppic Ppp1ca Ppp1r14b Prc1 Prdx2 Psma5 Psmb6 Psmd3 Ptgr1 Ptprs
Pycard Qars1 Ran Rasl2-9 Rbm14 Rbm3 Rcn1 Rcn3 Rhoc Rnpep Romo1 Rpl10a Rpl15 Rpl22l1 Rpl28 Rpl29 Rpl3 Rpl35 Rpl41 Rpl7a Rplp0 Rpn2 Rps2 Rps26 Rps27l
Rpsa Rras Rtp4 S100a10 S100a11 S100a6 Sdf2 Sdhb Sdhd Sec61b Sec61g Selenof Selenom Sem1 Serf2 Serpina1d Serpinf1 Serpinh1 Sh3bgrl3 Slc25a4 Slc25a5 Smdt1 Snrpc Snrpf Snrpg
Sparc Sprr2f Ssr4 Stmn1 Svbp Tagln Taldo1 Timm13 Tmed3 Tmem234 Tmem50a Tmsb4x Tnni2 Tpm1 Tpm2 Tspan1 Tspan17 Tuba1a Tuba1c Tubb5 Tubb2a Tufm Txn1 Txndc17 Ube2s
Ufc1 Uqcr10 Uqcr11 Uqcrc1 Uqcrh Uqcrq Urah Urod Vdac1 Vim Vkorc1 Wbp1 Wdr1 Wfdc2 Ybx1

Down-regulated or lower (285):
Chaserr, Smim48, Acbd4, Adh5, Adipoq, Alb, Aldh1a1, Aldh6a1, Anapc5, Apoe, Aqp1, Atf5, Bccip, Bcl2, Brd2, Btg1, C1ra, C1s1, C3, Calb1, Cavin2, Cbr3, Cbx7, Ccdc85b, CCL21C,
Ccn2, Ccnd2, Cd74, Cd81, Cd83, Cdh16, Cdkn1c, Cebpd, Cfd, Cfh, Chchd10, Cidec, Cirbp, Clasrp, Cldn10, Cldn5, Clpp, Cnbp, Cnn3, Cox7a2l, Cpe, Cpsf7, Crybg3, Csf2ra, Csnk1e,
Cst3, Ctdsp1, Ctsl, Cxcl12, Cxcl14, Cygb, D10Bwg1070e, Dapk2, Dcn, Ddx17, Ddx5, Dhx30, Dnaja1, Dusp26, Echdc2, Eef1a1, Eef1d, Eif1, Eif3h, Eif4a2, Erdr1x, Esr1, F3, Fabp4, Fam168b,
Fam193b, Fance, Fasn, Fau, Fbl, Fbln1, Fbxo32, Fermt2, Fra10ac1, Fth1, Fus, Fxyd4, Fxyd6, Fzd1, Gabarapl1, Galnt15, Gas5, Gas6, Gata2, Gm6607, Gprasp2, Gpsm1, Gsn, Gstm1, Gstm3,
H2-K1, H3f3b, H3c4, Hacd3, Haus4, Hdc, Hexim1, Hic1, H3c14, Hnrnph1, Hsp90aa1, Hsp90b1, Hspa5, Htatsf1, Htra3, Ier5, Ifngr1, Igfbp3, Igfbp6, Ik, Il17d, Il6st, Impact, Inmt, Irf2bp2,
Iscu, Itgb5, Itm2b, Kank3, Kcnj8, Kctd15, Khk, Klf4, Laptm4a, Lars2, Lemd2, Lrig3, Lsp1, Ltb, Ltbp4, Lzts2, Maged1, Malat1, Mamdc2, Mapk8ip3, Mat2a, Matn2, Meis2, Mgp, Mgrn1,
Moxd1, Msrb2, mt-Co2, mt-Nd4l, Mt2, MARC2, Naca, Nbl1, Ndrg1, Ndrg2, Nedd4, Nfkbia, Nisch, Numa1, Pacsin3, Pagr1a, Pamr1, Pcmtd1, Pdgfrb, Pdrg1, Pdzrn3, Penk, Pigt, Plekhh3, Plekhs1,
Plpp3, Pnrc1, Ppan, Ppp3ca, Prap1, Prelp, Ptma, Pttg1, Pura, Rabac1, Ramp2, Rarres2, Rbm5, Rdm1, Rgma, Rhoj, Rpl11, Rpl12, Rpl13, Rpl13a, Rpl17, Rpl18a, Rpl19, Rpl22, Rpl23a,
Rpl26, Rpl27, Rpl30, Rpl34, Rpl35a, Rpl37a, Rpl38, Rpl5, Rpl7, Rpl8, Rpl9, Rplp1, Rplp2, Rps10, Rps12, Rps13, Rps14, Rps15, Rps16, Rps17, Rps20, Rps21, Rps23, Rps24, Rps27,
Rps27a, Rps28, Rps29, Rps3a1, Rps4x, Rps5, Rps6, Rps7, Rps8, Rps9, Rsrp1, Scd2, Selenbp1, Selenbp2, Selenop, Sema5a, Serinc1, Serinc3, Setd2, Sfrp2, Slc39a4, Slc7a8, Slco3a1, Snapc4, Snrnp70,
Son, Sparcl1, Sqstm1, Srgn, Srrm2, Srsf5, Ssrp1, Strn3, Sun1, Tbx3, Tcf4, Tgfbi, Tgif2, Thbd, Thy1, Timp2, Timp3, Tmem109, Tmem158, Tns1, Tpt1, Tsc22d3, Txnip, Uba52, Use1,
Wtip, Xist, Ythdc1, Zbtb20, Zbtb4, Zc3h11a, Zcchc7, Zfp36l1, Zfp503, Zfp639

Study: GSE23241
